K562 TG101209 1ΜM 24H
Homo sapiens, Enrichr library Sciplex Drug Perturbation Signatures 2025

Set type: genes differentially expressed after treatment with a drug or compound
Resource: https://jaspar.elixir.no/

Up-regulated or higher (500):
ALMS1, PPM1H, MDC1, STX12, RCOR1, MFGE8, WWOX, VPS45, CCSER2, PIGM, CADPS2, TUBB, PARD3, MYO9B, AQR, RPRD2, ZCCHC7, NIPAL3, IQGAP2, GLYR1, HADHB, ZFR, DENND4A, XRCC2, USP9X,
ZNF280D, GCLM, NCLN, CENPK, CREM, CENPF, KMT2A, NUP62, UBR2, SLC39A6, PCMT1, BTF3L4, FYN, CNOT1, NR2C2, RPS2, CERT1, TMEM245, ZFC3H1, RNF216, ELP2, UBE4B, SETD3, MYL6, ATM,
GAPDH, CCDC18, ATP11B, KHSRP, NUCB1, HAT1, BRCA1, EMC8, ZNF780B, REST, POC5, EZH1, RPS3, CTSD, CUL2, SEPTIN7, COG5, P4HB, VMP1, NPRL3, NUP153, TGFB1, FBXL17, CPPED1, LAPTM4B,
ACBD6, GNGT1, STK40, POLA1, ALKBH5, KDELR2, H4C8, CREB1, PHF19, RHOBTB3, TMEM41A, NEK9, ORC4, ATAD2, R3HDM2, PPP3CB, LRP1B, SPC25, DCP1A, LYZ, PNISR, POTEF, RNF41, SSR1, CREB3L2,
NRDC, CBX5, ZNF717, PPP1R9B, DENND1A, EHBP1L1, HP1BP3, UBR4, NDUFS1, RSRP1, CENPP, FBXW7, NCOA1, CAMTA1, BCL2, STMN1, LAMP2, SIK2, GALNT10, KCTD20, TPI1, MUSK, RAB27A, KNL1, STAM,
FRYL, ASCC2, BDP1, BRWD1, SDCCAG8, LPIN2, DMXL1, PPP2R5A, UBE2B, H2AZ1, YARS1, HNRNPM, ST3GAL2, SNX29, MSH2, EPB41L2, TLK1, CBFA2T2, KIAA0319L, XIAP, ANKRD11, SERGEF, USP24, PSMD2, ADNP,
SLC7A5, ZMYND8, PPP4R3B, SCD, EXOC4, COMMD1, SLMAP, MAN2B1, BAZ2B, TBC1D5, GATA2, ITGA5, SPTLC2, TMOD3, GSE1, GFRA1, ZRANB3, SS18L2, APLP2, HIPK2, SPTBN1, FCHSD2, APBB2, SAE1, CFLAR,
PEAK1, USP49, MAP2K5, MAP1B, FAM117A, PCSK6, DENND5A, USP28, SULF2, AHI1, ANAPC16, TBL1X, YIPF5, ARHGAP35, BCAS3, SETD5, UBN1, EIF1, KRT18, USP34, ZFYVE16, DHCR24, SERPINB1, SHLD2, EXT2,
GSR, DDX6, BRIP1, MICU1, SLC25A37, PHC2, DTWD2, SARS2, RPL11, KDM2A, GCC2, COX6C, NUSAP1, SLU7, PDCD6IP, DMD, RPL29, LTN1, AP1G1, ORAI2, CDK12, YWHAE, TMEM131, TMEM120B, SLC7A11,
PITPNA, APTX, MTHFD2L, MMAB, CAVIN1, RFWD3, BLTP3A, PLEKHA5, CMBL, KIF4A, UBA2, PPP1R12B, RPN2, CIRSR, ACVR1, CHD6, FLOT2, HNRNPDL, TFF1, FBXO11, SLC38A1, SERPINB6, RBM4, SPIDR, ATG7,
PDZD8, RCL1, NAP1L4, DDIT4, FEZ2, ATP6V0A1, ADARB1, NIBAN1, SLC1A5, ABI1, NPLOC4, ERC2, PGPEP1, SKIC3, UBR5, MTHFR, CXXC5, TOP2A, MED15, KDM5B, SQSTM1, TXK, ACTG1, GOLGA3, EHMT1,
MAN2A1, UBR3, OGDH, USO1, SCAND3, HNRNPD, DCBLD2, CEP350, RPL14, AFF1, TOP2B, ATXN7L1, H2BC11, GMCL1, PCM1, RABEP2, NPEPPS, BTBD9, RPLP0, CADM2, RPS8, HMGB1, CASK, P2RX1, KAZN,
AKAP9, SF3B1, ZCCHC8, TACC1, TMBIM6, FANCD2, LOC112694756, GOLGB1, STAU2, GRB10, TET2, CLPTM1, TXNIP, TMEM68, VWDE, DNAJC1, CEP192, XRN1, SERINC3, ATF5, ATP5F1B, JMJD1C, PDXDC1, TUSC3, METTL2B,
RACK1, VCP, BLVRB, HMGA1, RBFOX2, ARMH3, OLA1, PKM, RPL34, CLIC4, BRD7, PRPF38A, SEC63, ZNF846, RPL13A, EXOC6, XPO1, DAPK1, TBC1D4, THRAP3, FIS1, ERLIN2, THEM4, MFSD12, DOP1B,
PNPLA2, PRKCSH, CTSB, EEF1D, TCF25, ELL2, GET1, CDK19, LMNA, ACYP2, CFAP70, TUBA1B, RPL35, CALU, THSD4, MARK2, ROBO2, WDR45, TGOLN2, STAT3, RBM15, ISY1-RAB43, CLSTN1, RPS6KC1, ATP2B1,
FKBP15, MTDH, TTC3, WDR82, CDK6, TBK1, FARS2, RAD18, TRIM33, MLLT10, BABAM2, SMARCA4, MAP3K4, USP47, GGA1, PPIL2, GPATCH2L, LDHA, SMG6, RNF130, ZNF791, NEMF, PHC3, SON, MAPKAPK2,
KEL, SLC7A2, PEX3, TRA2A, UBB, GNB1, HCFC1, CHD4, PPIB, ABL1, AHNAK, STON2, ITGB1, PLIN3, SRSF4, NFAT5, TJP1, KLHL27, EZR, CDC25C, SLC6A4, MYO19, ELP4, TNRC18, CYFIP1,
CUX1, ACD, RPS18, KRT8, SP3, RALGAPB, RAB10, RNGTT, MED13L, PGRMC2, TLN1, BSG, LONP1, VPS8, ENOSF1, WSB1, ZSCAN5A, TM9SF2, CYB5R4, ST3GAL3, DOT1L, KATNBL1, SMARCC2, NACA, MAP3K5,
GOLM2, PSMD1, KIAA1958, SCARB2, RARS1, TRIM56, NLRP1, CSNK2A2, CDK4, FLNC, SEMA3C, KMT2C, ZNF451, GRAMD4, SFTPA2, ADAMTS6, GANAB, RNF121, HEATR1, PITPNC1, TP63, SCAF1, RPLP1, BAZ2A, FOXP1,
TRIP12, MANBA, GPBP1, RPS17, TANC2, ASPM, PARD6B, RDX, CCNF, PI4KA, GDE1, CLCN3, LCORL, PRPF8, MTPN, EEF2, WNK4, LPAR5, ADAM10, ATP5F1E, ABHD18, PLD3, H2BC8, GIPR, PCK2

Down-regulated or lower (498):
AAK1, ABCC4, ABHD3, ABL2, ACIN1, ACO2, ACTN4, ACTR3, ADAMTS3, ADAMTSL4, ADPGK, AFG2A, AGAP6, AGPAT3, AGPAT5, AIG1, AK1, AK2, AKR1A1, ALDH1A2, ANAPC1, ANK1, ANKRD12, ANKRD17, ANP32B,
APBA2, ARHGAP18, ARHGAP21, ARHGAP6, ARHGEF12, ARID3A, ARL15, ASPH, ATF7IP2, ATP6V0E1, ATP6V1E1, ATP9B, ATXN2, B2M, BACH2, BAIAP2L1, BAZ1A, BCAP29, BCOR, BCR, BICD1, BIRC6, BMP2K, BRWD3, CAB39,
CALN1, CALR, CANX, CAPN2, CAPZB, CARD11, CCAR1, CCDC91, CCNY, CCT3, CD2AP, CDC14A, CDC42BPA, CDC45, CDCA8, CDKAL1, CDYL, CENPE, CEP85L, CERS6, CFAP161, CFH, CHD1L, CHD7, CLASP1,
CMIP, CMSS1, CMTM4, CNKSR3, CNOT10, CNTNAP2, COA7, COMT, COP1, CPEB1, CPEB4, CSTF3, CTBP2, CTPS1, CUL1, DARS1, DBF4B, DBT, DCAF10, DDX46, DGCR2, DGKD, DHX9, DIAPH1, DLGAP3,
DLK1, DNAJB6, DNAJC2, DNM1L, DNM2, DOCK11, DOCK8, DPP9, DYNC1H1, DYNC1LI2, DYNC2I1, E2F3, ECM1, ECPAS, EFTUD2, EGLN1, EGLN3, EHBP1, EIF2S3, EIF3B, EIF4E, ELOVL5, ELOVL6, EMC3, EMP3,
ENO1, ENSA, EPB41, EPC1, EPS15, ERBIN, ESRRB, ETFA, FAF1, FAM13A, FAM171A1, FAM178B, FAM3C, FANCL, FAR1, FAU, FBXL13, FBXO28, FBXO34, FCGR2A, FCHO1, FDPS, FGF13, FHIT, FLNA,
FLNB, FLT1, FN1, FOSL1, FOXJ3, GABPB1, GABRE, GALNT5, GFOD1, GFOD2, GFPT1, GGA2, GIGYF2, GLMN, GLUL, GMDS, GMPR, GNG5, GNPDA1, GOLGA4, GOLPH3L, GRAMD1A, GRAP2, GSK3B, GTF2IRD1,
HBG1, HDAC1, HDGF, HELZ, HIP1, HMBOX1, HMGCS1, HNRNPA3, HNRNPC, HNRNPL, HNRNPUL1, HOMER1, HPRT1, HS3ST3A1, HSP90AA1, HSP90B1, HSPA5, HSPA9, HSPD1, IARS1, IGF2BP1, IGF2BP3, ILRUN, IMMP2L, IPMK,
IPO7, IQGAP1, IREB2, ITFG1, ITGB3BP, ITGB5, JAK1, JARID2, JUP, KARS1, KCNQ5, KDM4B, KDM6A, KHDRBS1, KIF2A, KLHDC10, KMT2E, KPNA4, KPNB1, KYAT1, L2HGDH, LATS1, LDLR, LIMA1, LIN28B,
LIN9, LMNB2, LRBA, LRP12, LRP8, LRPPRC, LRRC61, LRRC8B, LRRFIP1, MACC1, MACF1, MADD, MAML2, MAN1A1, MAP3K3, MAP4, MAPK1, MAPK8, MAPKAPK5, MARCHF6, MARK3, MAST2, MBD5, MBOAT2, MDN1,
MEIS2, MMS19, MOB3B, MON2, MPHOSPH9, MRPL20, MRPS27, MRTFA, MSH3, MSI2, MSN, MYBL2, MYO18A, MYO18B, MYO3B, MYO9A, N4BP1, NAV1, NCK1, NCOA4, NFATC2IP, NFIA, NMU, NOL11, NPM1,
NR1H2, NR3C1, NUDC, NUP155, NUP160, NUP205, NUP98, NVL, ORC5, P4HA1, PABPC1, PAFAH1B1, PARD3B, PARVB, PCDH9, PCNP, PIBF1, PICALM, PIGB, PIK3CA, PIK3CB, PIP4K2A, PKN2, PLCD1, PLCL1,
PLEC, PLEKHB2, PLIN4, PMPCA, PNKP, PNPT1, POLE2, POLR1B, POLR2A, POM121C, PPARD, PPP2R2A, PPP4R2, PRKAA1, PRKCB, PRKDC, PRKX, PRR16, PRRC2C, PTH2R, PTK2, PTPN11, PTPN2, PTPN7, PUM3,
PUS7, QKI, R3HDM1, RAB3GAP1, RAB3GAP2, RABEPK, RABGAP1L, RAD23A, RAD23B, RANBP1, RAPGEF2, RBM19, RBM28, REEP3, RESF1, RFC2, RHAG, RHOH, RICTOR, RIPK1, RIPOR3, RLF, RNF114, RNF213, RNF217,
RORA, RPL15, RPL27A, RPRD1A, RPS5, RPS6KA5, RPTOR, RREB1, RSBN1L, RTF1, RUNX1, SAMD4A, SARAF, SASH1, SATB2, SBF2, SBNO1, SCAI, SCFD2, SCN9A, SDHB, SEC24D, SELENOI, SENP7, SEPTIN6,
SEPTIN9, SF3B3, SH2B3, SINHCAF, SIPA1L1, SLC16A1, SLC25A21, SLC25A26, SLC25A33, SLC2A1, SLC38A10, SLC39A11, SLC6A6, SLCO2B1, SMARCAD1, SMC1A, SMC5, SMCHD1, SMYD3, SNRPD2, SNX25, SNX3, SOS1, SOX6, SPAG9,
SPIRE1, SPPL3, SPRED1, SPRED2, SREBF2, SRMS, SRPK2, SS18L1, SSBP3, ST6GAL1, STRBP, STRN3, SUCLG2, SUGP2, SUMF2, SUPT3H, SZRD1, TAF15, TAF4B, TANGO6, TASOR2, TBL1XR1, TBX18, TCF12, TCF7L2,
TCP1, TEC, TENM1, TENT2, TESK2, TET1, TEX2, TFPI, TGFBR3, TIMP1, TM9SF4, TMEM135, TMEM230, TMEM273, TMEM33, TMEM63B, TNIK, TNPO3, TOX4, TPD52L1, TRAK1, TRMU, TRPC4AP, TSC22D2, TSPAN14,
TTC33, TTC7B, TUBGCP4, UAP1, UBA6, UBE2E3, UBE2G1, UBE2K, UBE2L3, UBR1, UCK2, UGGT2, UQCRC2, URB1, USP33, USP48, USP6NL, USP7, UTRN, VCL, VEPH1, VIM, VPS13C, VPS35, VRK2,
WASF2, WASL, WDHD1, WDR27, WDR43, WDR7, WRN, WWC2, XPO4, XPO5, XRCC5, YEATS2, YME1L1, YTHDF2, YWHAB, YWHAG, YY1AP1, ZBTB35, ZDHHC17, ZEB2, ZFPM2, ZMYM1, ZNF292
